Organism: Homo sapiens
Source: Enrichr library LINCS L1000 Chem Pert
Set type: genes differentially expressed after treatment with a drug or compound
Resource: https://clue.io/

Up-regulated or higher (39):
IL16, POLR1HASP, SPICE1, BRD3OS, ADH5, HAVCR1, HTR5A, TALDO1, ZZZ3, PRKCI, TANC2, ACAA2, MSX1, ADCY9, PTPN22, IMPDH1, YME1L1, ADD3, INHBE, ZNF839, ADAMTS8, ZNF84, SNHG20, CCND1, CLPX,
CBLL1, NRP1, KRT19P2, ZP2, C5, SIGLEC8, DTNA, ZZEF1, DYRK1B, OXA1L, HNRNPA3, ZNRF4, ZNF93, ADRA1A

Down-regulated or lower (14):
DDR1, TCERG1, EPAS1, ELAVL1, GOLGB1, ADCY2, AP4E1, CEBPD, NMT1, C6orf62, ATP2A3, CCL5, HADHB, ATP6V0C

Gene set: CPC019 HEPG2 6H-BRD-K58479490-10.0
